Organism: Homo sapiens
Source: Enrichr library LINCS L1000 Chem Pert Consensus Sigs
Set type: genes differentially expressed after treatment with a drug or compound
Resource: https://maayanlab.cloud/sigcom-lincs/#/Download

Up-regulated or higher (245):
SLC25A24, IDO1, XAF1, TCAF1, ASPN, PAK4, PTBP2, DLK1, AGR2, IKZF1, PDZD2, STXBP1, PTGER4, FUT8, PLN, PLXNB2, GALNT10, FCHO1, BEX3, ZMYM2, F3, RNF167, MGST2, LY6E, NLRP2,
TDG, RACGAP1, GINS1, PLCB3, FOSB, PNMA2, GULP1, ZFPM2, OLFML3, PPP3CA, GCH1, GHR, UGCG, PIK3C2B, C2CD5, MEIS2, PLAT, INAVA, ADIRF, HMGB2, NCOA2, LRRN3, F2RL1, AGRN, CAST,
ATP2B1, INTS8, GAS1, UBE2C, CELSR2, CXCL6, DCX, CAV1, TFPI2, ARL4A, CD55, PODXL, PCSK1, NLGN4X, BCLAF1, PLK2, MUC16, KLK11, MYL1, PIMREG, EDN1, CDC25B, FIS1, TMSB15A, RAB21,
ATP2A2, RFC5, RRS1, LIF, ZWINT, BNC2, AURKA, PTGIS, PRR7, KLF4, LTBP4, TTN, FMOD, CFD, S100P, NPY1R, PRELP, RNASE1, C7, THBS1, IGF2BP3, PDGFD, PDGFRA, PMM2, SST,
FGFR3, RNF144A, MCL1, TOB1, SPINT2, FBXO21, CCNA2, SUCLG2, GPD1L, NET1, PLAC8, MYH10, NEK2, SMARCD2, MAP3K5, MTHFD1, GPX2, EGR3, BST2, FILIP1L, DLGAP5, SNAI2, VIPR1, ASAP2, ETS2,
PUDP, TSPAN4, TFF1, EPHB2, P3H2, ADGRL2, DPYD, PAEP, NAP1L3, PLXNA2, WT1, DNAJB6, DEK, ALCAM, GPR153, CENPN, GBP1, THBD, PRKCI, TMOD1, ANKRD10, KIF14, PDLIM5, FBLN1, KLK8,
CCNB1, LAPTM4B, STON1, FXYD6, SPAG5, TAF15, PBX3, SELENBP1, ACTA1, PFKM, KRT18, CHL1, OLFML2A, EPHA2, AMIGO2, CSDE1, SEMA3C, CENPM, TLK2, COL2A1, IL17RA, LXN, SLAMF7, ADI1, CXCL1,
CRISP3, CARD10, GREB1, OGN, PRKDC, CALB1, DES, ESR1, SHCBP1, BIRC5, ECT2, CFTR, ZNF512B, RRM2, LIN28A, SMC1A, GATA6, CRELD2, PPP2R5E, CBX3, CCND1, MN1, PEG3, EXT1, SV2C,
UBE2V2, DPYSL3, TMEM109, CDC25A, MECOM, PDGFRL, FAM3C, PYCARD, NETO2, PLA2G2A, LSM5, TNNT1, ADGRG6, PHLDA1, LMNA, MLPH, NSF, TNFSF10, KIF15, APBB2, BCAS2, MCM5, NR4A1, HOMER1, SLCO1B3,
MDK, DDX3X, NXN, GPM6A, IRS1, CIRBP, COL14A1, GASK1B, LMNB1, FKBP10, EFNB3, CPNE1, MEIS1, PBX1, PIM1, DMD, ISL1, BZW2, RGS5, PENK

Down-regulated or lower (245):
A2M VAT1 CD59 GOLT1B YIF1A MSMO1 CCNG2 AGTPBP1 IFI44L SLC7A11 ICAM1 APOC1 CCN3 ISG20 DDIT3 HACD1 ACD CYB5A GSTP1 VAMP5 HSD17B12 HOPX SYT1 MDFIC CSTA
CD3D ANXA1 HILPDA PSMD10 KRT5 QPCT S100A2 BLNK MT1G PLAAT3 S100B HLA-B AZGP1 CYP27B1 RGS13 SERPINA3 TNC VTCN1 SLC47A1 CCND2 XBP1 CCR7 AGT KL PMP2
CRTC3 ZDHHC6 NPC2 LIMS1 LGALS1 STK32B SNX11 NRN1 LGALS3 KRT14 MMP7 AKAP12 NPL DACH1 NTRK2 C1S MXI1 SCGB2A2 SCGB1D2 MT1HL1 MAP2K2 PASK LTB ATP6V0E1 AKR1C3
PRKCH STAG3 CAPN3 CCDC86 NME4 FADS1 PSAP DHCR7 SMYD2 NR2F1 HMOX1 CYB5R2 UGP2 EFHD1 CRYAB MAOB MYO6 HLA-DQA1 MFSD12 HEY1 UCHL1 DAB2 ORM1 BBOX1 RRAGD
HLA-A IL6ST GFAP NDUFV1 ANPEP PAK1 HBD EEF1AKMT3 ELOVL5 GATM FHIT TXNDC9 PIK3IP1 F8 SERPINA1 THAP12 CSTB FADS3 LTF TGFA HERPUD1 DNTT VPS13C PGGHG RDH11
DSP CDK7 GPR137B AKR1B1 CDK19 INSIG1 KHDRBS3 COX7A1 IFITM1 RCBTB1 NPC1 RELB TSC22D3 PLIN2 BEX4 SMYD3 ZBTB18 GPNMB MT1X DBI HLA-DRA FADS2 RAB29 SWAP70 ADA
GTPBP8 FARP1 IDI1 SSR4 CIB1 QDPR CXADR CD52 PPFIA1 CAMP SNX1 VIM CALML4 PAX5 SPHK1 OAZ1 MGST3 KRT17 CAMK2N1 MT1F SC5D CHN1 NGRN DNAJB9 SH3BGR
DAD1 CRIP1 DNAJA3 LIPG MT1E BHMT2 PHYH NPIPA1 ALDH8A1 LEF1 CADM1 PMP22 GPX1 FOXC1 KRT15 PCK2 IL32 NFIL3 ENPP2 CHI3L1 DRC9 IL2RG PIP4K2A TF FTL
PRAME DDIT4 HMG20B AQP4 GPX4 NDRG1 VAMP1 SCRG1 LPIN1 TACSTD2 RSRP1 CTSB ITPKB FZD7 BAALC ELK3 NSDHL PVALB TGFBI IGLL1 CD74 LUM RORA CCDC92 CHI3L2
SLC38A1 DHRS7 LY96 NMB PILRB DEPP1 TRIB3 MME MAPKAPK5 SPAG4 RPS4Y1 SULT1C2 IPO13 G0S2 ADM FABP7 CDK6 SGK1 MT1H GABRP

Gene list: EMF-sumo1-10
